Organism: Homo sapiens
Source: Enrichr library LINCS L1000 Chem Pert
Set type: genes differentially expressed after treatment with a drug or compound
Resource: https://clue.io/

Up-regulated or higher (6):
- BABAM2 (BRISC and BRCA1 A complex member 2)
- CEP135 (centrosomal protein 135)
- ETHE1 (ETHE1 persulfide dioxygenase)
- GHITM (growth hormone inducible transmembrane protein)
- HEG1 (heart development protein with EGF like domains 1)
- RFNG (RFNG O-fucosylpeptide 3-beta-N-acetylglucosaminyltransferase)

Down-regulated or lower (23):
ADK, ANK1, APOE, BTD, CALU, CILP, COPS7B, COPS8, CTTN, CXCL2, DEFB1, GABPB1, HSPG2, IL17RC, IL6ST, KCNJ12, NOX4, NOX5, OR10J1, PRKCI, SEC23A, TNFAIP8, ZNF132

Gene set: CPC012 VCAP 6H-BRD-K00859168-10.0
